Experiment: HMGA2 OE MOUSE GSE24071 CREEDSID GENE 2564 UP
Species: Mus musculus (genes given as human orthologs)
Database: ChEA3 benchmark signatures
Content: genes that go up after a single transcription factor is knocked out, knocked down or overexpressed (GEO study)

Genes (28):
- EIF1 (eukaryotic translation initiation factor 1)
- DNAJC5B (DnaJ heat shock protein family (Hsp40) member C5 beta)
- SNORD96A (small nucleolar RNA, C/D box 96A)
- GSTA1 (glutathione S-transferase alpha 1)
- SASH3 (SAM and SH3 domain containing 3)
- MID1 (midline 1)
- SNORD61 (small nucleolar RNA, C/D box 61)
- SNORD22 (small nucleolar RNA, C/D box 22)
- SNORA41 (small nucleolar RNA, H/ACA box 41)
- SNORA70 (small nucleolar RNA, H/ACA box 70)
- MAEL (maelstrom spermatogenic transposon silencer)
- SNORD35A (small nucleolar RNA, C/D box 35A)
- JUN (Jun proto-oncogene, AP-1 transcription factor subunit)
- PTX3 (pentraxin 3)
- SLC25A19 (solute carrier family 25 member 19)
- SNORA31 (small nucleolar RNA, H/ACA box 31)
- GFRAL (GDNF family receptor alpha like)
- GMCL2 (germ cell-less 2, spermatogenesis associated)
- SLC30A8 (solute carrier family 30 member 8)
- B3GALT1 (beta-1,3-galactosyltransferase 1)
- SEPTIN14 (septin 14)
- RPL13A (ribosomal protein L13a)
- HSPA1B (heat shock protein family A (Hsp70) member 1B)
- SNORD73A (small nucleolar RNA, C/D box 73A)
- MIA2 (MIA SH3 domain ER export factor 2)
- NETO2 (neuropilin and tolloid like 2)
- SNORD33 (small nucleolar RNA, C/D box 33)
- RBBP6 (RB binding protein 6, ubiquitin ligase)
